# K562 KI8751 100NM 24H

Organism: Homo sapiens
Source: Enrichr library Sciplex Drug Perturbation Signatures 2025
Set type: genes differentially expressed after treatment with a drug or compound
Resource: https://jaspar.elixir.no/

Up-regulated or higher (499):
METTL2A, ANK1, TRPS1, PABPC1, TAF15, PIP4K2A, MAPKAPK2, TMEM41A, DCAF6, UHMK1, PRRC2B, ZNF496, FBXL17, CHEK2, RAB6A, LTBP1, BAZ1B, SUMO2, NDUFS8, ERBIN, GALNT10, RPS23, AP2S1, AHCY, RALY,
SAR1B, IBTK, WRN, NIPA1, RBM28, TET1, RPS4X, CDK19, TCF12, METAP1, AGPAT3, STX12, MRPS35, CSDE1, HNRNPA1, SCMH1, DROSHA, CDK6, FAM20B, KCNH2, URB1, ARL6IP6, ANKRD50, INO80D, EIF3A,
NANS, DNAJC6, B4GALT5, KLHL20, FAM78A, DCAF7, DYNC2I2, AGO1, ZNF106, TP53BP1, SLC39A9, KIAA0319L, PLEC, SLK, CADM2, CCNYL1, BCAS3, LRPPRC, NUP62, STT3B, DYNC2I1, ARHGAP6, EIF1AX, VPS72, SNRPB,
LRP10, CLTC, SLC39A6, CPEB4, UBE2I, NSD2, SLC20A2, ACSS2, CCDC91, STRBP, SLC2A3, CUX1, FUT8, NDUFAF2, ZNF804B, HELZ, HS2ST1, XIAP, MUSK, CTDSP1, UBR5, CNNM2, ANP32B, RPS12, ADGRV1,
JMJD1C, PDE4A, GNAS, HPCAL1, NAA35, SMC6, AGR2, SCAND3, KIF2A, ZFAT, PTBP1, GALNT5, RPSA, ITGA2B, COX8A, PNISR, GMPR, SRSF11, YY1, LPIN2, FGF13, SUSD1, MAP3K4, RPLP2, COX5B,
TNKS2, TNPO3, HSF1, DYNC1LI2, NOL4L, H3-3B, SMURF2, TET3, SLC6A8, ANKRD28, ZNF800, MAZ, TRIM56, FBXO11, MKNK1, CENPB, TCERG1, CNST, TBC1D5, DYRK1A, DEK, PPP1R10, CPEB3, PDIA3, RCOR1,
DDX17, RPL3, RAP1GDS1, PRKDC, SORT1, TMEM131, RPS6, TAF2, DDIT3, XRRA1, MGST3, RPS9, NSD3, RPS17, KRIT1, RPL10A, LYRM4, BCL2L1, SRSF4, CRKL, VPS51, TRAF3, PRKRA, MTF2, RERE,
SPIDR, NR2C2, PRKCB, GAPDH, SLC25A37, USP20, STAU1, BSDC1, BFAR, CPED1, RAB11FIP1, SBNO1, LIMD1, EPHX2, GAB2, PTK2, ZNF138, LSR, RPS16, MRPS21, BLM, SACK1D, ST8SIA6, ZCCHC7, KLHDC10,
NR6A1, FDPS, SDHA, TXLNG, DFFA, WAC, RICTOR, TFF1, ATP5MF, PPRC1, PDE3B, PHYKPL, FBXL20, SFSWAP, PSMA1, ZNF367, PGRMC2, ASAP1, BMP2K, STIL, OFD1, NR2C1, LDAH, PUS7, GLG1,
KDELR2, NETO2, NAP1L4, NUCKS1, DARS1, TMEM245, ATXN2, EFR3A, HDAC3, BIRC6, BRD10, SFMBT2, UGGT1, EIF2B3, SCD, RNF19A, BMPR2, NASP, SYNCRIP, IGSF1, POLR1A, NONO, WWOX, DYNC1H1, OSBPL9,
TMEM248, PRKAR2B, LNPEP, TAF6L, ABCA7, GSTK1, HIRA, MLEC, ATRN, RBM6, NAA25, CLPTM1, ABL2, ODF2, MAST4, NOP56, PSMA2, NUP155, HDAC8, SULF2, UBE2G1, ACTN1, CEP192, ADH5, RPS27,
FBL, DNAJC9, TPT1, PPP2R5C, PDCD6IP, PFN1, SMURF1, GGA3, SND1, RPF2, LCOR, ARIH1, SLC2A13, RPS3, TFRC, IARS1, MOB1B, SPAST, TNRC6B, MEIOB, TRIR, WDR26, RPS2, ATXN7L1, LNX1,
PRPF38B, DOT1L, MCM7, ZMIZ1, LIN9, GNG5, SRRM2, MAPK8, IGF2R, LARS1, RTN3, DNAJC3, DNAJB6, KAT6A, DENND1B, TCOF1, RFX7, MRPL13, TRAPPC10, POGZ, ABHD2, STXBP5, LOC112694756, WDR12, RSRP1,
EPB41L2, KRT8, PPP1R9B, TCF7L2, PRKX, NUP98, DIS3L2, MARCHF7, EZR, IWS1, RELN, RANBP2, IDE, MYO1D, CYCS, HBG1, PSMA7, SCAF11, NUP188, SKA2, ITGB3BP, QPRT, RBM20, KMT2A, CNKSR3,
TXN2, LNPK, GPR107, MAX, ZFAND3, IGF2BP1, KDM2A, SDF4, ABHD12, RTL10, DBF4, PPFIA1, CR1L, SPTB, PDS5A, ZNF429, TNFAIP8, CPSF6, PMEPA1, CLSPN, CUL1, RHCE, THUMPD3, KMT2D, SLC25A33,
RPS29, GATA1, SDHB, PPP3CB, RPL8, TAX1BP1, SIK3, FTL, USP25, TMBIM6, PTEN, PTBP3, SSR1, ZKSCAN1, CDC7, SAMD1, LRP12, PPARGC1B, TBL1X, POU2F1, WNT5B, LONP1, ZMYND8, GATAD2B, PHKA2,
CHAF1A, INTS7, MED27, HBA2, MAP2K5, NPLOC4, UTP20, SPNS1, DNAJC2, GRB10, RPS13, RMDN3, HERC2, ACER3, QKI, ZNF644, ACTR3B, KMT2E, LDHA, RPL29, PPDPF, CST3, HSPB1, PCMT1, HBG2,
NEMF, RBBP6, EZH2, IDI1, BTRC, HMGCR, DCAF16, URI1, CALR, EPS15L1, KIDINS220, ACSL4, HMMR, CSNK2A2, UTP14A, USP8, RPL7A, CDH12, HBA1, SMAP2, PPP4R3B, PDPK1, ARID2, EXOC4, NOA1,
PRPF8, MED15, DNAJC16, XPO1, ATAD3B, USP48, PHF19, SLC45A4, GDNF, PUM2, TOR1AIP2, GNAQ, TFCP2, MKNK2, RPL32, RPL31, PCSK6, SREBF2, BRIX1, MCL1, DYM, CNOT1, SLPI, EML4, THRAP3,
POTEF, ZNF121, CLCN3, ENO1, RPL37A, TBK1, PCYT1A, RPS6KA5, GTF2IRD1, EP400, VIRMA, CHD4, LRCH1, MSMO1, TTC3, MSH2, RAB14, BTBD7, WDR37, PRPF3, OSBPL3, AP1B1, CALN1, NDUFS7

Down-regulated or lower (498):
AAK1, ABHD3, ABL1, ACBD6, ADAM17, ADAMTSL4, ADARB1, ADGRB3, AFF1, AGO3, AGPAT5, AIG1, AK1, AKAP9, ALDH1A2, ALDOC, AMOTL1, ANAPC5, ANGPT1, ANK3, ANKRD27, ANKS1A, ANTXR2, ANXA2, AOPEP,
AP2B1, AP3B1, ARB2A, ARFGEF1, ARG2, ARHGAP11B, ARID1A, ARID4B, ARL15, ASF1B, ASPH, ASPM, ATAD2B, ATAD5, ATG10, ATG2B, ATP13A3, ATP2A3, ATP5F1B, ATP6V0E1, BAZ1A, BAZ2B, BICD1, BMAL2, BPTF,
BRAF, BRCA1, BRWD1, CABIN1, CALU, CAPNS1, CARD8, CARS1, CCND3, CCNY, CD81, CDC27, CDK17, CDR2, CDYL, CEMIP2, CEP128, CEP350, CEP85, CEP85L, CERS6, CFAP161, CHD9, CHKA, CHST11,
CLASP1, CLASP2, CLIP1, CLIP2, CMIP, CMPK1, CMTM4, CNTNAP2, COA1, COG5, COMT, COPA, COPS5, COXFA4, CRADD, CREBBP, CSNK1G2, CTDSPL, CTDSPL2, CTNNA1, CTNNB1, CUL2, CYB561, CYSTM1, DAPK1,
DCAF10, DENND1A, DENND4A, DHX36, DIDO1, DLG1, DNAJC7, DNASE1, DNPEP, DOCK8, DYNLL1, E2F3, ECD, ECPAS, EFL1, EGFL7, EGLN3, EIF2AK3, EIF4G3, ELF2, ELOF1, ELP4, ENPP3, EPC1, EPS15,
ERCC8, ERI1, ESRRB, ETF1, FAF1, FAM135A, FAM168A, FAM193A, FAM222B, FANCA, FANCC, FANCI, FARS2, FBXL13, FBXL18, FBXW7, FHIT, FLNA, FNBP4, FNDC3B, FOXK1, FOXM1, FOXP1, FTH1, FUS,
FXR1, FXYD5, FYCO1, GAPVD1, GATA2, GATAD1, GATD1, GCC2, GDI2, GFPT1, GINM1, GIPR, GLMN, GLYR1, GNGT1, GNL2, GNPDA1, GOLGA4, GPC5, GSK3B, GULP1, GYPE, H2AC6, HBS1L, HECTD1,
HERC1, HERC4, HLCS, HNRNPF, HNRNPK, HPRT1, HSP90B1, HSPA5, HSPA9, IFT140, IGF2BP2, ILF3, ILRUN, INPP4A, INPP5B, INTS6L, IQGAP1, JARID2, KALRN, KAT2B, KCTD20, KDM2B, KDM5B, KIF14, KIF18B,
KIF2C, KIFC3, KMT2C, KPNB1, KSR1, KTN1, L2HGDH, LASP1, LHFPL2, LIN28B, LMTK2, LRBA, LRCH3, LRIF1, LRP8, LRRC41, LRRC8B, LRSAM1, LSG1, LSM14A, LZIC, MACC1, MACF1, MACO1, MADD,
MAML2, MAN1A1, MAN1A2, MAP1B, MAP3K3, MAP4, MAP4K3, MAP4K4, MAP4K5, MAPK6, MARCHF3, MAU2, MBD5, MBNL2, MCEE, MEF2C, MEIS2, MELK, MIA3, MIB1, MICAL2, MINDY2, MKLN1, MOB3B, MON2,
MORF4L2, MPZL1, MRPS27, MSI2, MTFR1, MTHFD1L, MTMR3, MYO9B, MZF1, N4BP2L2, NAP1L1, NAPEPLD, NBAS, NCOA3, NCOA6, NCOA7, NCOR1, NEBL, NEDD4, NFAT5, NFIA, NGLY1, NIBAN1, NLK, NMU,
NOL9, NRDC, NRF1, NSD1, NUP107, NUP160, NUP210, OGA, OGDH, OGT, OIP5, ORAI2, ORC4, OTUD7B, PARD3B, PARN, PARP4, PCCA, PCDH9, PCSK7, PDCD11, PDSS2, PHC3, PHF20, PHF21A,
PHKB, PIF1, PKN2, PLCL1, PLEKHA5, PNKP, PNPT1, POFUT1, POLE2, PPIB, PPIL2, PPM1E, PPM1H, PPP1R21, PPP2R2A, PPP2R2D, PRKCA, PRR14L, PSMD1, PSMD5, PTGFRN, PTPRC, R3HDM1, R3HDM2, RAB1A,
RAB40C, RABGAP1L, RAD51B, RANBP9, RAPGEF1, RAPGEF2, RB1CC1, RBM15, RBM26, RBMX, RCC1, RDX, RHAG, RHD, RHOA, RHOT1, RILPL1, RLF, RMND1, RNASE3, RNF115, RNF130, RNF216, RNF217, RNGTT,
ROCK2, RPAP2, RPRD2, RPS18, RPS6KA3, RREB1, RSBN1L, RTN4, SACK1A, SAFB, SAMD4A, SAMD4B, SAMD8, SAMSN1, SBF2, SCAF4, SCAP, SCAPER, SCFD2, SCLT1, SEC24D, SEMA3A, SENP5, SENP6, SH3BGRL3,
SHLD2, SIPA1L3, SIRT2, SKA3, SKIC3, SLC16A1, SLC1A5, SLC25A13, SLC35E1, SLC39A11, SLC44A5, SLC6A4, SLC6A6, SLC7A11, SLCO2B1, SLTM, SMARCA2, SMARCA4, SMIM44, SMYD3, SNX6, SORBS1, SOS1, SOX6, SP3,
SPG11, SREBF1, SRRM1, SSBP2, ST3GAL3, STAG2, STAT5B, STK40, STON2, STX3, SUGP1, SUPT3H, SZRD1, TACC3, TAF12, TANC2, TANGO2, TBC1D22A, TENM1, TFDP1, TFPI, THSD4, TIAM2, TIMP1, TIPRL,
TLK1, TM7SF3, TMEM116, TMEM120B, TMEM273, TMEM41B, TNIK, TNKS, TNNT1, TNRC18, TNRC6A, TOMM70, TOP2A, TRAM1, TRAPPC8, TRAPPC9, TRIM25, TRIM27, TRIM44, TRPM7, TSLIG1, TTC28, TUBA1B, TULP4, TUSC3,
TUT4, UBAP1, UBAP2L, UBN2, UBR1, UBR3, UGGT2, USP3, USP33, USP40, VCL, VHL, VMP1, VPS13B, VPS13C, VPS13D, VRK1, VRK2, WDFY2, WDR20, WDR33, WDR70, WSB1, XRCC5, XRCC6,
XYLB, YIF1B, YTHDF2, YWHAQ, ZBTB44, ZC3HAV1, ZEB2, ZFC3H1, ZFPM2, ZHX3, ZNF124, ZNF143, ZNF175, ZNF207, ZNF318, ZNF346, ZNF451, ZNF611, ZNF638, ZNF652, ZRANB3, ZZEF1, ZZZ3
